Organism: Homo sapiens
Source: Harmonizome dataset LINCS L1000 CMAP CRISPR Knockout Consensus Signatures
Set type: gene perturbation
Association: gene-gene associations by differential expression of gene A following perturbation of gene B
Measurement: gene expression by L1000 assay

Increased expression (249):
GNAS, TIMM22, FN1, TIMP3, CHAC1, AKR1C2, GPX3, DEGS1, LRRC15, SLC38A1, ASPN, NXN, G0S2, DKK1, PERP, DSP, NNMT, NVL, MBL2, APOD, INHBA, IER5, THBS1, COMP, MMP1,
TFPI2, MIR22HG, PLAAT3, HTRA1, CTBP2, TPSAB1, C3, AMIGO2, PPP1R1A, ENPP1, CXCL9, HSPA1A, JPT2, PEG10, GATA3, COG7, FST, HSPB8, SOX11, MAP7, CDCA4, PPP1R14B, CCL19, ELN, FIS1,
ZNF160, CREB1, GADD45A, REXO2, THBS2, ATP8B1, KRT7, PLIN1, NPY, AKR1C1, RPS27L, GLA, TAGLN, ADH1B, TPPP3, DPT, GUCY1A1, SCAF4, MYOF, IL6R, EPS8L2, MEF2C, SNAP25, SAMD4A, FBN2,
RND3, ADIPOQ, PHACTR2, SLC20A1, SKIC2, MICAL2, STC2, CLGN, AMOTL2, SERPINF1, PTN, PDE4DIP, FABP4, MFAP5, SC5D, LRRFIP1, CILP, MXRA7, TNC, AEBP1, EFR3A, NOTCH2NLA, CHORDC1, RHOD, GREM1,
FSTL1, LOX, DPYSL2, IPO13, CTSD, ACAN, CRIP1, ZNF721, ANGPT1, NUPR1, SIGLEC15, MAFG, C5orf15, HOXB2, JMJD6, GAS6, CLEC3B, RNF115, PSMC2, COL10A1, CXCL14, PXDC1, PTK2B, SYNE3, FTH1,
FHL1, KRT14, COL2A1, AHNAK2, SNAI2, FRZB, FBXW12, ANKRD11, GOLT1B, NUSAP1, ASPH, ECM1, AKAP9, ISG15, CAPG, POLR2D, SERPINB8, ARHGAP29, FNDC3B, RGS4, OAT, MYO1B, TIMM8B, VPS4B, RGS16,
TOB1, LDOC1, TTR, FKBP11, TRMT112, SPINK2, CAPN2, DDX39A, SV2B, SERPING1, CST6, KANK1, EFNB2, BMP4, UAP1, SLPI, S100A10, DYNLL1, MXRA8, CYB5A, AREG, CKAP4, VTCN1, POLR2L, PLPP3,
CXCL10, PIP, YRDC, BHMT, RCAN2, FUT1, CEL, ANXA5, NUDT9, SLIT1, RIPK4, FBLN1, SMAD7, ADM, EMC7, CKS2, TSPAN4, ASS1, EIF6, LY6E, ENAH, FBLN2, IFI6, PCLAF, C6,
KIF1A, SCAF11, NUAK1, MOB4, SCPEP1, TMEM41B, TAGLN3, GNG11, CD83, ATP5MG, SAR1A, MOK, USP47, CD79B, HOXC6, CGA, EFHD1, TES, TIAL1, KRT5, ATF3, ADCY1, SLC25A14, SQLE, DDX21,
CHST15, MFAP4, SMC1A, SSB, NTM, SPOCK1, SCGB2A2, YBX3, LOXL1, SRSF10, S100A8, PAMR1, PSCA, CXCL13, TGFB3, BTG1, JAG1, ELOC, PFDN2, IRS1, ZNF281, TSPO, PLK2, ACSL1

Decreased expression (250):
SSBP2, RNF167, KDM3A, CDC25B, OLFM4, CFI, HBB, PAK1, TCIM, GPM6B, PRDX2, SELENOP, FCGBP, HS2ST1, PRKACB, NTS, SLC6A8, SELENBP1, MARCKSL1, PTPRZ1, CXCL6, EPHB2, HEPH, RELB, NID1,
TSPAN8, CDC42EP4, PON2, SLC12A2, ID4, PELI2, GATM, IGFBP2, RAD23B, CST3, WNT5A, GALNT12, CSRP3, NLGN4X, NES, MMP12, RPS6KA2, RNASE6, CEACAM5, SLC4A1, PDZK1IP1, CXCL5, PRKCA, PRF1, ETHE1,
IL32, GUCY2C, SORD, NTRK2, ADCY3, CHST2, CX3CL1, TARBP1, ENTPD1, PLBD1, SRGN, ITK, SET, TGFBR2, CXCL1, XK, FABP1, PLCB1, ZNF226, RUBCNL, PBX1, DHRS11, IFITM1, DHRS2, TLR4,
PRKCH, ZYX, CLCA1, BCL3, SELL, CNR1, EGR2, BEX3, HSD11B2, CXCL3, MPO, GCA, CTSC, RNASET2, PTCH1, GPM6A, GANAB, ARHGEF3, KCNJ2, ACTB, DLST, QKI, DPYD, FCER1A, LY75,
CALB1, ATP1A1, DEFA5, PADI2, SLC39A8, ALDH5A1, SLC22A4, DHRS3, GPD1L, WWOX, PHB2, SORL1, SLC4A4, ERAP2, PEA15, CSGALNACT1, TM6SF1, LAMA4, LASP1, DDX11, ARID4A, SERPINA1, NPL, PSIP1, PBXIP1,
FECH, PPBP, SCAMP1, MAN1C1, DEFA6, ANKRD13C-DT, TRIB2, EDN3, TMT1A, TCN1, HAUS4, CCL14, S100A12, F13A1, FHIT, DNAJC12, SCNN1A, GPX2, FBXO11, PIP5K1B, FOSL2, UNC13B, ERF, SLC2A4RG, ALAS2,
CTSS, PRPS2, BCR, IL2RG, FGFR3, PRPF4, CASP1, DACH1, NCOA1, MAGI2, SPOCK2, SLC24A3, IFI16, AKR1B10, FGF13, FCGR2A, IDE, AHSP, EEIG1, AOC1, BLVRB, RASSF2, LEF1, RNF144A, SLC16A1,
MTMR11, ATP10B, TMPRSS4, ZNF227, HHEX, FXYD3, PTPRG, TFF1, SLC25A5, GSTT1, TLR1, PCSK1, KYAT3, GYPC, GABRE, LMNB1, RARRES1, TLE4, SH3YL1, PTPRN2, COPS7A, RNF187, SULT1B1, STK38L, ZNF200,
MAGED2, DUOX2, FOXL2, GALC, ACE2, DAZAP2, COL18A1, MAGEA11, LAPTM5, OXA1L, H1-10, GSTM4, TPM4, TMEM158, ARHGDIB, PF4, ADAT1, L1TD1, SLC25A11, HLA-DRA, SUB1, CLDN10, NCF2, PLEKHB1, NFE2L3,
TFPI, LDLRAP1, PHLPP1, ALDH1A2, LAMA3, FKBP10, PRR15L, GPA33, USP46, PRMT1, GCK, GALNT7, RHOBTB1, PQBP1, ADRA2A, TEAD4, KLRB1, ARL4A, FZD6, PDE2A, CD302, TNIK, CFLAR, CAVIN2, JCHAIN

Set: KDM4D
lysine (K)-specific demethylase 4D.  (NCBI Entrez Gene Database, 55693)
Link: https://ncbi.nlm.nih.gov/gene/55693
